# ZNF358

Organism: Homo sapiens
Source: CM4AI KOLF21J CRISPRi Gene Perturbation Atlas, Harmonizome

Up-regulated genes (201):
VPS72, OLFML2B, GOLGA6D, MILR1, CRB1, CASS4, PRSS37, SLC11A1, CD69, THOC5, SLCO2B1, ARVCF, RIDA, TMEM79, SAMD9, SLC2A8, ASGR2, GRIN1, ZDHHC20, PHF21A, ENTPD2, CFAP52, APOL1, NEURL3, LRRC46,
SET, CPEB4, FTSJ1, ANXA8, BSND, UBR2, GSTT2B, ARSH, IZUMO4, MS4A14, TAS2R43, AGR2, RASGRF1, PRM1, CLEC7A, SLC6A7, CPXM2, APOBEC1, CCDC166, SMPD3, CTXND1, GAS2L2, GRID2, CFAP184, GABRA6,
LDB1, GLI3, AKT2, ABCA6, CT55, NPR2, NKX6-3, WT1, CTSW, LBHD1, RAB25, SPINK13, CSNK2A2IP, H2BC1, H1-6, ALPK3, HPR, C9orf152, PRR15L, PCDHGB3, CPB1, ASB8, FCN3, GNG5, TMEM71,
LILRA4, GLT8D1, APOBEC4, OR10AG1, CAPN9, FBXO47, C16orf82, CTLA4, TMEM238L, SLC39A13, CHAC1, CASP8AP2, NAPSA, CLEC4D, SLC22A10, UTS2R, TRIM63, WFDC8, UMOD, FAM9C, NTN5, SBSN, SYT1, NT5C1B, TCAF2,
ZNF705D, SRD5A2, SAG, TLR8, FAIM2, TPH1, MCUB, SLITRK2, HLA-DMB, CABP7, C20orf204, CACNG1, SLC38A3, ICAM2, SQOR, DMTN, CELA1, LGALS14, BTG4, AGTR1, TCN2, WNT8B, CPA4, SLC25A22, NDP,
LAMB3, SCN3A, PRDX6, CTXND2, GUCY1A1, TAS1R1, FAM131C, PDZD4, SMCO3, ADGRF1, GRK1, NR4A3, LY6G6C, RRAD, TMED8, ABCA10, TMEM269, ECI2, MICOS13, BMP5, SELL, GPX8, TMEM132E, TEX12, MOB1B,
TRIM10, KCNA1, ACSM2A, LYPD5, WHR1, KIN, MPIG6B, LY6G6D, CD33, RELN, HBG2, SEPTIN12, GGT6, SPON2, FMOD, GOLGA8R, NMU, LCN12, LAIR1, LRRC43, GLYATL1B, CHRFAM7A, PPY, C1orf232, CZIB,
CPNE6, COX8C, PTPRH, LRFN5, CD1C, PNLIPRP1, LURAP1L, HSD17B13, PRDM16, BOD1L2, SPAAR, PLPPR2, GIMAP4, FAM167A, ADCY4, SIX2, LILRB4, CALHM3, GBP6, DNAAF6, INVS, DBX2, OR52E5, MROH5, NPAT,
ABCC11
